Gene set: LJP006 BT20 24H-torin-1-0.12
Species: Homo sapiens
Database: Enrichr library LINCS L1000 Chem Pert
Set type: genes differentially expressed after treatment with a drug or compound
Resource: https://clue.io/

Up-regulated or higher (123):
- TIMP2 (TIMP metallopeptidase inhibitor 2)
- RTN2 (reticulon 2)
- IRS2 (insulin receptor substrate 2)
- PDGFC (platelet derived growth factor C)
- MMP14 (matrix metallopeptidase 14)
- ZNF91 (zinc finger protein 91)
- PLEKHB1 (pleckstrin homology domain containing B1)
- PIK3IP1 (phosphoinositide-3-kinase interacting protein 1)
- ABCG1 (ATP binding cassette subfamily G member 1)
- CCDC28A (coiled-coil domain containing 28A)
- GADD45B (growth arrest and DNA damage inducible beta)
- CHI3L1 (chitinase 3 like 1)
- C1QA (complement C1q A chain)
- IGF1R (insulin like growth factor 1 receptor)
- SOX4 (SRY-box transcription factor 4)
- MAN2A1 (mannosidase alpha class 2A member 1)
- CSF1R (colony stimulating factor 1 receptor)
- LY75 (lymphocyte antigen 75)
- GRN (granulin precursor)
- MARCKS (myristoylated alanine rich protein kinase C substrate)
- FOXN3 (forkhead box N3)
- DDX17 (DEAD-box helicase 17)
- PSD3 (pleckstrin and Sec7 domain containing 3)
- NEDD4L (NEDD4 like E3 ubiquitin protein ligase)
- BAZ2B (bromodomain adjacent to zinc finger domain 2B)
- LRP10 (LDL receptor related protein 10)
- GLUL (glutamate-ammonia ligase)
- NEAT1 (nuclear paraspeckle assembly transcript 1)
- TPP1 (tripeptidyl peptidase 1)
- MGLL (monoglyceride lipase)
- TGFBI (transforming growth factor beta induced)
- CITED2 (Cbp/p300 interacting transactivator with ED-rich tail 2)
- TAPBP (TAP binding protein)
- RPS4Y1 (ribosomal protein S4 Y-linked 1)
- VCAM1 (vascular cell adhesion molecule 1)
- MEF2C (myocyte enhancer factor 2C)
- TMEM59 (transmembrane protein 59)
- SEMA4C (semaphorin 4C)
- ANKRD36B (ankyrin repeat domain 36B)
- ANKRD10 (ankyrin repeat domain 10)
- KLHDC2 (kelch domain containing 2)
- TFPI2 (tissue factor pathway inhibitor 2)
- CELF2 (CUGBP Elav-like family member 2)
- MAFF (MAF bZIP transcription factor F)
- RNASE1 (ribonuclease A family member 1, pancreatic)
- TIMP3 (TIMP metallopeptidase inhibitor 3)
- MVP (major vault protein)
- CCN2 (cellular communication network factor 2)
- FOXO4 (forkhead box O4)
- HCLS1 (hematopoietic cell-specific Lyn substrate 1)
- TSPAN6 (tetraspanin 6)
- CDK5RAP3 (CDK5 regulatory subunit associated protein 3)
- NRIP1 (nuclear receptor interacting protein 1)
- OLFML2B (olfactomedin like 2B)
- HMOX1 (heme oxygenase 1)
- YPEL5 (yippee like 5)
- LAPTM5 (lysosomal protein transmembrane 5)
- PNRC1 (proline rich nuclear receptor coactivator 1)
- ASPN (asporin)
- F13A1 (coagulation factor XIII A chain)
- OGT (O-linked N-acetylglucosamine (GlcNAc) transferase)
- HECA (HECA ribonucleoprotein granule regulator)
- JADE2 (jade family PHD finger 2)
- PBXIP1 (PBX homeobox interacting protein 1)
- RGL1 (ral guanine nucleotide dissociation stimulator like 1)
- ECHDC2 (enoyl-CoA hydratase domain containing 2)
- MTUS1 (microtubule associated scaffold protein 1)
- HSPA2 (heat shock protein family A (Hsp70) member 2)
- GABARAPL2 (GABA type A receptor associated protein like 2)
- TIPARP (TCDD inducible poly(ADP-ribose) polymerase)
- RAPGEF2 (Rap guanine nucleotide exchange factor 2)
- CYBRD1 (cytochrome b reductase 1)
- CALCOCO1 (calcium binding and coiled-coil domain 1)
- CTSB (cathepsin B)
- INSR (insulin receptor)
- COLEC12 (collectin subfamily member 12)
- COL11A1 (collagen type XI alpha 1 chain)
- TFPI (tissue factor pathway inhibitor)
- CD46 (CD46 molecule)
- EGFR (epidermal growth factor receptor)
- H1-0 (H1.0 linker histone)
- EFNA1 (ephrin A1)
- MARCHF6 (membrane associated ring-CH-type finger 6)
- CYTH1 (cytohesin 1)
- MCOLN1 (mucolipin TRP cation channel 1)
- MFAP2 (microfibril associated protein 2)
- FMO5 (flavin containing dimethylaniline monoxygenase 5)
- MET (MET proto-oncogene, receptor tyrosine kinase)
- NBPF10 (NBPF member 10)
- ELL2 (elongation factor for RNA polymerase II 2)
- ERBB3 (erb-b2 receptor tyrosine kinase 3)
- BGN (biglycan)
- NAV2 (neuron navigator 2)
- ST13 (ST13 Hsp70 interacting protein)
- LGALS8 (galectin 8)
- PRSS8 (serine protease 8)
- PCMTD2 (protein-L-isoaspartate (D-aspartate) O-methyltransferase domain containing 2)
- MACF1 (microtubule actin crosslinking factor 1)
- RAB13 (RAB13, member RAS oncogene family)
- KLHL24 (kelch like family member 24)
- AIF1 (allograft inflammatory factor 1)
- SELENOP (selenoprotein P)
- SH3BGRL (SH3 domain binding glutamate rich protein like)
- GRAMD1C (GRAM domain containing 1C)
- ARMCX1 (armadillo repeat containing X-linked 1)
- AZGP1 (alpha-2-glycoprotein 1, zinc-binding)
- DEPP1 (DEPP autophagy regulator 1)
- CDK19 (cyclin dependent kinase 19)
- CSGALNACT1 (chondroitin sulfate N-acetylgalactosaminyltransferase 1)
- TNS3 (tensin 3)
- SQSTM1 (sequestosome 1)
- MYO1D (myosin ID)
- CCNG2 (cyclin G2)
- HSPA1A (heat shock protein family A (Hsp70) member 1A)
- RSRP1 (arginine and serine rich protein 1)
- HLA-DPA1 (major histocompatibility complex, class II, DP alpha 1)
- PDE4B (phosphodiesterase 4B)
- MAN2B1 (mannosidase alpha class 2B member 1)
- BCAM (basal cell adhesion molecule (Lutheran blood group))
- HBP1 (HMG-box transcription factor 1)
- SAT1 (spermidine/spermine N1-acetyltransferase 1)
- LXN (latexin)
- RBM47 (RNA binding motif protein 47)

Down-regulated or lower (110):
ACAT2, ACOT7, ADH1B, AK4, AKR1B10, AKR1C3, BNIP3, BZW2, CA2, CCT2, CDC25A, CDC45, CDC6, CDK2AP1, CENPU, CFD, CSE1L, CSTA, CTPS1, CYCS, DHCR7, DNAJC9, DTL, EBP, EIF5A,
ENO1, ENOPH1, FASN, FBXO21, FEN1, G0S2, GINS1, GINS2, GLDC, GSTM3, HK2, HRAS, HSPA8, ICMT, IGFBP2, IGFBP5, KLF4, KRT13, KRT17, KRT6B, LOC100505650, LRRC59, LSM4, MAP1B, MATN2,
MCM10, MCM3, MCM6, MICAL2, MMP12, MRPL12, MRPL17, MRTO4, MTCH2, MYBL1, MYBL2, NPR3, NR2F1, NR2F6, ODC1, P2RX5, PDXK, PEA15, PFKP, PGK1, PGM1, PNP, PPARG, PRDX2, PSAT1,
RANBP1, RAP1GDS1, RFC3, RFC4, RFC5, RPL38, RRM1, RRM2, S100P, SCD, SERPINE2, SFN, SKP2, SLPI, SPRR1A, SQLE, SRM, TCL1A, TFRC, TIPIN, TLCD3A, TMEM47, TPSAB1, TPSB2, TRIP13,
TUBB, TUBB2A, TUBB6, TUBG1, TYMS, UBE3C, VIM, WSB2, YWHAE, ZWINT
